Organism: Homo sapiens
Source: Harmonizome dataset LINCS L1000 CMAP Signatures of Differentially Expressed Genes for Small Molecules
Set type: small molecule perturbation
Association: gene-small molecule associations by differential expression of gene following small molecule perturbation
Measurement: gene expression by L1000 assay

Increased expression (53):
1060P11.3, ACKR1, ADGRG2, ADGRG6, ASNS, ATP6V1D, AXIN1, BCL6, BEX1, BHLHE40, CCNG2, CHRDL1, DDIT4, DUSP4, DUSP5, ENAH, FABP4, FASN, FLNA, FOXO3, G6PD, INSIG1, JUND, KDM3A, KDM4B,
LDLR, LPP, MT1X, MTA1, MYC, NAMPT, NFIL3, NIBAN1, PHLDA1, PIP5K1B, PLCB1, PROM1, PRR7, RHOB, RND3, RRAGD, S100A14, SCD, SERPINA3, SERPINB2, SFRP1, STC2, TIPARP, TRIB3, TSC22D3,
TUBB2B, UGDH, ZFP36L1

Decreased expression (21):
- ADIRF (adipogenesis regulatory factor)
- MNDA (myeloid cell nuclear differentiation antigen)
- CDC25A (cell division cycle 25A)
- DNAJA1 (DnaJ heat shock protein family (Hsp40) member A1)
- SKP2 (S-phase kinase associated protein 2)
- CCNE2 (cyclin E2)
- EFNB2 (ephrin B2)
- COL11A1 (collagen type XI alpha 1 chain)
- DKK3 (dickkopf Wnt signaling pathway inhibitor 3)
- MAF (MAF bZIP transcription factor)
- HSPA1A (heat shock protein family A (Hsp70) member 1A)
- SESN1 (sestrin 1)
- CPS1 (carbamoyl-phosphate synthase 1)
- NID2 (nidogen 2)
- CASP6 (caspase 6)
- SFPQ (splicing factor proline and glutamine rich)
- COL10A1 (collagen type X alpha 1 chain)
- TIMM22 (translocase of inner mitochondrial membrane 22)
- C8orf33 (chromosome 8 open reading frame 33)
- HNRNPA0 (heterogeneous nuclear ribonucleoprotein A0)
- ATF5 (activating transcription factor 5)

Gene set: BRD-A08003242_RHODOMYRTOXIN B_MCF7_6.0_h_10.0_um
